Organism: Homo sapiens
Source: Enrichr library HDSigDB Human 2021
Set type: gene signatures collected for Huntington's disease research
Resource: https://www.hdinhd.org/

Genes (400):
AARS2, ABHD14B, ABLIM2, ACADM, ACADVL, ACHE, ACOT1, ACOT2, ACP2, ACTN1, ACTN2, ACTR3B, ACY1, ADAM10, ADCY5, ADPRH, AGFG2, AHI1, AKAP12, AKAP8, ALDH1A1, ALDH3A2, AMT, ANKRD63, ANKS1B,
ANP32B, APLP1, APMAP, APOE, ARHGEF2, ARMCX5-GPRASP2, ARPP19, ARPP21, ASL, B2M, BAG5, BAIAP2, BCL11B, BCR, BOD1, BOD1L2, BOLA2, BOLA2B, BRINP1, C1QL3, C2CD2L, CACNA1E, CACNA2D3, CADM3, CAMK2A,
CAMK2B, CAMK4, CAMKK1, CAMKK2, CAMKV, CAP1, CAP2, CBR3, CBX5, CCDC136, CCDC25, CCM2, CD82, CDK17, CDKL5, CEP97, CES1, CES1P1, CHAMP1, CHAT, CHKB, CHMP1A, CIRBP, CIT, CKAP5,
CLU, CMPK2, CMTM4, CNKSR2, CPLX2, CPNE5, CPOX, CRIP2, CRTC1, CRYAB, CRYM, CTSB, CYLD, DAB2IP, DCAKD, DCXR, DDC, DGKB, DGKI, DGLUCY, DIAPH2, DIS3, DLGAP2, DLGAP3, DNAJA2,
DNAJB1, DOC2A, DRD1, DUS3L, EFHD2, ELAVL2, ELP4, EMB, ENPP6, EPHB6, ERLEC1, FAHD1, FAM120C, FAM169A, FBXL16, FBXO22, FDPS, FECH, FHIT, FHL1, FLNB, GAA, GABRA4, GABRB1, GALE,
GCN1, GLO1, GNAL, GNG11, GNG2, GNG4, GOLPH3, GPD1, GPM6B, GPRASP1, GPRASP2, GPRIN1, GPRIN3, GPT, GRIA3, GRIK2, GRK2, GSTO1, GSTT1, GUCY1A1, HACD2, HADHB, HAP1, HARS2, HMGCS1,
HOMER1, HPCA, HS1BP3, HSD17B11, HSDL2, HSP90B1, HSP90B2P, HSPA13, HTRA2, ICAM5, IMPDH1, INF2, INPP5J, IRGM, ITGA3, ITPKA, ITPR1, JCAD, KCNIP2, KCNJ4, KIAA1549L, KRIT1, KYAT3, L1CAM, LCP1,
LINGO1, LINGO3, LMBRD2, LMNB1, LMNB2, LMO7, LPCAT4, LRRC7, LRRTM2, LRRTM4, LUC7L2, LZTS3, M6PR, MACROD1, MAP3K5, MAST1, MAST3, MBP, MCAT, MCEE, MCTP1, ME1, ME2, MINK1, MLF2,
MRI1, MRPS22, MTSS2, MYH11, NANP, NAXD, NBAS, NCDN, NDC1, NECAB1, NECAB2, NEXN, NGEF, NISCH, NLRX1, NOVA1, NPL, NPTXR, NRGN, NT5E, NTRK3, NUCB2, NUP160, OSBP2, OSBPL8,
P2RX7, PAFAH1B3, PARS2, PBRM1, PCP4L1, PCSK1N, PDE10A, PDE1B, PDE1C, PDE2A, PDE4A, PDIA6, PDPK1, PDPK2P, PDYN, PENK, PFAS, PGAM2, PGM2, PHACTR1, PHYHIP, PICALM, PITPNC1, PITPNM2, PITPNM3,
PLD3, PLPPR2, PMM1, PMM2, PPP1R16B, PPP1R1A, PPP1R1B, PPP1R2, PPP1R2B, PPP1R2P1, PPP1R9A, PPP2R2A, PPP3CA, PPP3R1, PPP4R4, PREPL, PRKAR1A, PRKCB, PRKCD, PRKRA, PRODH, PSD, PSMD12, PSMD6, PSME1,
PSME2, PSPC1, PTBP1, PTGDS, PTMS, PTPN5, PZP, RAB15, RAB3C, RALY, RAP1GAP, RASGRP1, RASGRP2, RCN1, RDX, REM2, RGS14, RGS20, RGS7BP, RGS8, RGS9, RICTOR, RIN1, RLBP1, RNPEP,
RPA2, RPH3A, RPL23A, RPL36, RPS6KA2, RRAGA, S100A16, S100A6, SACS, SCARB2, SCN4B, SCRN3, SEC61A1, SELENOO, SEMA4A, SEMA7A, SERPINA1, SERPINA3, SERPINB9, SEZ6, SGTA, SGTB, SH2D5, SH3BGRL, SHANK3,
SHMT2, SHROOM2, SIPA1L3, SLC18A2, SLC25A18, SLC30A3, SLC4A4, SMAP2, SMARCA4, SMC3, SMPD3, SMPD4, SND1, SNX12, SNX17, SORBS1, SORCS2, SPATA2L, SPRYD7, SRM, SRR, ST8SIA3, STARD10, STAT1, STOML2,
STRIP2, STRN, STX12, STX7, SYNPO, SYT12, SYT6, TACC1, TAPT1, TBC1D24, TESC, TH, THEM6, THOC2, THTPA, TIAM2, TIMM29, TJP2, TM9SF4, TMEM132A, TMEM9B, TMOD1, TMX1, TPD52L1, TPM4,
TRIM28, TRIM46, TRIM9, TRIP12, TSN, TSNAX, TTC19, TTPAL, TTYH1, TXNDC9, UBA2, UBLCP1, UBR3, USP39, VAMP1, VAMP4, VAT1L, VCAM1, VPS26C, WFS1, WIPF3, XPO4, ZC3HC1, ZMPSTE24, ZMYM3

Gene list: Differentially Expressed Proteins In The Striatum Of R6/2 Vs WT PXD008099
